EGFR OE human GSE3542 sample 194
Homo sapiens, Enrichr library Gene Perturbations from GEO

Study: GSE3542
Set type: genes differentially expressed after knockdown, knockout, mutation or overexpression of the named gene
Resource: http://www.ncbi.nlm.nih.gov/geo/

Up-regulated or higher (299):
A2M, ABCC3, ACTG2, ACTN1, ADGRG6, ADM, AGO2, AKAP12, ALAS1, ANGPTL4, AOX1, AP4S1, APOBEC3B, APOL6, AQP3, AREG, ARFGAP3, ARID5B, ARNT2, ASPH, ATF3, ATXN1, B3GNT3, BACE2, BATF,
BHLHE40, BMP7, BPNT2, CADPS2, CAPN2, CARMIL1, CASP7, CCDC68, CCL2, CCL22, CCN1, CCN2, CDC50B, CDH3, CDKN1A, CEACAM1, CEACAM6, CEBPD, CEMIP, CEMIP2, CGRRF1, CKMT1A, CLDN1, CLU, CMAHP,
CNIH1, CORO1C, COTL1, CRELD2, CRISPLD2, CSGALNACT1, CTNNAL1, CXADR, CYP1B1, CYP27B1, DBNDD1, DBNDD2, DDIT4, DKK1, DRAM1, DRC9, DUSP4, DUSP5, DUSP6, EDN1, EEF1AKMT3, EFR3A, EGFR, EGLN3, EHD3,
EIF3J, ELK3, ELL2, ENC1, ENTPD6, EPAS1, ERCC1, ERO1A, ETHE1, ETS2, ETV5, EXT1, F2RL1, FADS1, FADS3, FBXL6, FERMT2, FGB, FGG, FHOD1, FN1, FNBP1, FNDC3B, FOSL1, FUT8,
GABBR2, GAL, GBP1, GBP2, GCH1, GCLM, GCNT1, GJA1, GK, GK3, GLRX, GRAMD2B, GYG1, HIF1A, HIVEP2, HK2, HLA-E, HOMER1, HSPA2, ICAM1, IDO1, IER3, IER5, IFIT3, IGF2BP2,
IGFBP2, IL15RA, IL4R, IMPA1, INHBA, IRF1, ISG20, ITGA2, ITGA3, ITGA6, ITGAV, ITGB6, JUNB, KCNS3, KCTD12, KLF4, KRT81, KTN1, LAD1, LAMC1, LBP, LGALS1, LHFPL2, LIF, LMCD1,
LPAR6, LPP, LRP10, LRP8, LY6E, MAFF, MALL, MAOA, MAP2K4, MAP3K20, MAP3K5, MAP6D1, MBNL2, MCUB, MEIS3P1, MEX3C, MGAT4A, MGLL, MIR22HG, MMP1, MMP10, MPHOSPH6, MPZL2, MRPL15, MSRB1,
MT1H, MT1HL1, MT1X, MT2A, MTARC1, MTMR11, MUC1, MYO18A, MYO6, NBEA, NFIL3, NQO1, NT5C2, OASL, OAT, ODC1, OSGIN1, P2RY6, PAPSS2, PCDH9, PDE4B, PGD, PHLDA1, PIGA, PLAC1,
PLAGL1, PLEK2, PLGRKT, PLK2, PMAIP1, PNP, PRNP, PSMA3, PSMB10, PSMB9, PTGER4, PTPRE, PXN, RAB20, RAB27A, RBMS1, RCAN1, RDX, RGS16, RHOQ, RND1, RNF19A, RPS6KA3, S100A8, S100A9,
S100P, SAT1, SCCPDH, SCFD1, SCO2, SDCBP, SEC23A, SEL1L3, SEPTIN10, SERPINA3, SGMS1, SGPP1, SLC12A2, SLC39A4, SLC52A2, SLC7A11, SLC9A6, SLCO2A1, SMAGP, SMCO4, SNAPC1, SNX16, SNX6, SOCS2, SOWAHC,
SPAG1, SPHK1, SPTSSA, SQOR, STAT3, STBD1, SUSD6, TAF1A, TAP1, TARP, TCEA1, TCF7L2, TCIM, TENT5C, TFPI, TGFB2, TGM2, TIMP1, TM4SF1, TMEM121, TMEM158, TMEM185B, TMEM40, TMEM45A, TNFAIP8,
TNFRSF11B, TNFRSF1A, TNFRSF21, TNNT1, TNS3, TPK1, TRGC2, TRIB1, TRIM16, TXNRD1, UBD, UBE2V2, UCHL3, UGDH, UGT1A10, UVRAG, VAV3, WARS1, WIPI1, WNT5A, ZFAND1, ZFP36, ZNF281, ZYX

Down-regulated or lower (301):
ACKR3, ACSL1, ADD3, AGL, ANKEF1, ANXA9, AOPEP, ARF5, ARL4A, ARMCX1, ASB13, ASCL1, ASPM, ATP5IF1, ATP6V1F, BCL2, BCL2L11, BDH1, BDKRB2, BHLHE41, BMERB1, BMI1, BRCC3, BRIP1, BST2,
BTG3, CA12, CADM1, CALB2, CALCR, CANX, CAPZA2, CASP6, CBFA2T3, CBR4, CBX1, CCDC47, CCN5, CDC20, CDKN2AIP, CDV3, CELSR2, CENPU, CHCHD3, CHN1, CKAP2, CLDN3, CLK4, CNOT6, COL9A3,
CPE, CSTA, CTSC, CTSD, CTSH, CUX1, CXCL12, CYBA, CYP26B1, DCAF6, DCPH1, DDX60, DEPDC1, DERA, DHX40, DLC1, DNAJC12, DPM3, DTL, DYNLT3, E2F8, EFEMP1, EFHD1, EFNB2, EGR3,
EHF, EIF2S3, ELAPOR1, ELOVL2, ELOVL5, EMD, EPS8, EVL, EZH2, FAM50A, FANCL, FCMR, FLAD1, FLNB, FTO, GALC, GFRA1, GNAI1, GPATCH1, GPC5, GPD1L, GPER1, GREB1, GSTM3, GTF2I,
GTF2IP1, GULP1, GUSB, H1-2, H2AC11, H2AC14, H2AC18, H2AC6, H2AC8, H2AJ, H2AZ2, H2BC10, H2BC12, H2BC12L, H2BC21, H2BC5, H2BC6, H2BC7, H2BC8, H2BC9, H3C10, H4C15, HEBP1, HERC2P9, HERC6,
HILPDA, HIRA, HLA-DRB1, HLA-DRB5, HMGB3, HSPA4L, HSPB8, ID1, ID2, IFI27, IFI35, IFI44, IFI44L, IFI6, IFITM1, IGF1R, INPP5F, IRS1, ITGB5, ITPRID2, KCNK15, KCTD3, KIF11, KIF20A, KIF5C,
KLF10, LINC00623, LLGL2, LSM5, LSM8, LTBP1, LTN1, MAFB, MANEA, MAPK13, MARCKSL1, MARF1, MATCAP2, MATN2, MDK, MED21, MEPCE, MEST, METTL3, MFF, MGP, MKRN1, MOCOS, MOCS3, MPDZ,
MSMB, MSRB2, MYB, NARS1, NBPF20, NCAPG2, NDC1, NET1, NHERF1, NHP2, NME3, NMU, NPY1R, NR4A2, NREP, NRIP1, OSBPL9, OSR2, PCMTD2, PCYOX1, PDCD4, PDZK1, PEG10, PERP, PGR,
PKP4, PODXL, POLI, POT1, PPDPF, PPP2R3C, PRCC, PRKACB, PRKAR2B, PRKD3, PRPF6, PRR15L, PRR7, PRSS23, PSPH, PTBP2, PTP4A1, PTPMT1, PYCARD, PYROXD1, RALBP1, RAP2C, RASGRP1, RBBP8, RBL2,
RCN1, REPIN1, RETREG1, RFWD3, RHOB, RHOBTB3, RMC1, RMI1, RNF43, RPP25, RPRD1A, RRN3P2, RTN3, RUFY1, SDC2, SELENBP1, SF3A3, SGCG, SGK3, SH3BP5, SH3GLB2, SIAH2, SIGMAR1, SLC19A2, SLC1A1,
SLC27A2, SLC27A3, SLC2A4RG, SLC39A6, SLC6A14, SLC7A5, SMAD7, SMARCD2, SNX7, SOX3, SPANXC, SPDL1, STC2, STIL, STK26, SUPT4H1, SYCP2, TAF12, TBC1D9, TBL1XR1, TCAF1, TCEAL1, TCFL5, TCN1, TENM3,
TIA1, TMEM106B, TMEM164, TMEM187, TMPRSS3, TOM1L1, TOP2A, TPD52L1, TPGS2, TPX2, TRAK2, TRAPPC11, TRIM24, TSPAN5, TSPYL5, TTC39A, TXNIP, UNG, USP1, WIPF1, WWP1, XK, ZNF107, ZNF273, ZNF43,
ZNF93
